# Cell-essential genes in LNCaP

Organism: Homo sapiens
Source: BioGRID ORCS
Library: GECKO v2 (CRISPRn, knockout, Cas9)
Format: Pool, negative selection
Genes scored: 17627
Analysis: CERES
Hit criterion: Score.2 (FDR) < 0.05
Study: Aguirre AJ (2016), PMID 27260156

The 33 cell line GeCKOv2 dataset from PMID:27260156 was re-analysed using the CERES method in PMID:29083409 and this CERES dataset was loaded into ORCS. To identify gene hits at an FDR < 0.05, ORCS estimated FDRs for the CERES GeCKOv2 dataset using customized gold-standard positive and negative sets of genes. The custom positive set included genes essential in at least 90% of cell lines in both the CERES Avana dataset (PMID:29083409) and the 10 cell lines included in Bertomeu et al. (PMID:29038160). The custom negative set included genes essential in zero cell lines from one of the two datasets and in <=10% of the other dataset. Genes scoring among the top 1,500 in >10% and at least two cell lines in either of the following three studies were further filtered from the negative set: PMID:27260156, PMID:27760321, PMID:28162770.

Hits (1911):
BUD31, RPS19, MYC, RPL18, CCNA2, HNRNPU, NOP16, PTPMT1, POLR2D, RPL38, SF3B1, LONP1, UBE2I, PRPF19, SFPQ, CCT4, CTDP1, ATP6V0C, SMU1, RPL32, BRF1, ISY1, RPL13A, RPLP0, IMP4,
RPL3, DARS1, GAPDH, AFG2A, SF1, POLR3A, DTYMK, EIF3D, RFC5, RPL23, ASH2L, EIF2B2, PES1, AFM, DHDDS, MED30, KPNB1, NOP58, HSPA8, SPATA31A7, FBL, PSMB5, PCNA, DHX15, RPS11,
PSMB4, RBM39, PSMD12, EIF3I, RPL34, CLEC18C, PMPCA, GEMIN5, MARS2, NELFB, CTAGE8, RAN, CDC23, RPL9, CDC16, PLK1, LSM11, SNRPD1, WDR82, RPL11, SPC24, VPS28, TCP1, POLR3H, EIF2B4,
POLR2C, AP2S1, NUTF2, MAD2L1, RAD9A, RPL8, AK6, SNRPC, PSMA6, EIF6, HARS1, PPP4C, NUP93, DNM2, MRPS21, CPSF2, NFS1, SART3, EIF2B5, RSL1D1, BARD1, GMPPB, ISG20L2, SRSF7, TAF1B,
ZFP82, POLR2E, MRPL53, RPL12, DDX20, ATP5ME, SF3B4, ANAPC4, SNRPF, HNRNPL, GBGT1, CDC45, DUT, DDX41, CIAO2B, GNB1L, NOP56, HINFP, PCID2, SF3B5, LARS2, PTMA, SNRPA1, NDOR1, GPX4,
NAA25, RPL37A, UBL5, RAE1, NRF1, PSMD14, PSMA5, RPS20, VPS25, HAUS3, RPL24, UPF1, WDR74, NUCLEOLIN, ABT1, RPS28, HTRA2, WDR43, GTF3C4, POLR1E, TRMT112, SRSF10, MRPL18, POLR1H, LSM7,
RPS5, RPL37, SNRNP25, HEATR1, RMP64, PHB2, RPL30, RNPS1, LIN37, RACK1, PHB1, YY1, WDR12, NLE1, CRCP, MED8, GOLGA8N, DBR1, RRM2, POLE2, CCT2, LSM2, DDX21, CCT8, TICRR,
TNFRSF13C, RPS24, SMC6, PSMB3, ANAPC2, MRPL57, SMC4, SYMPK, PRPF38B, YARS1, RPS13, BIRC5, TPX2, RPF2, HAUS1, SBNO1, CIAO1, SNW1, XAB2, SNRNP70, GRHL2, SNRNP27, PSMB7, RPS15A, SNAP23,
CPSF3, EXOSC10, FNTB, PELO, RPL6, PSMD7, ATP6V1B2, PABPN1, CHEK1, ECD, MDM2, IARS1, CAPZB, WDR33, PSMD1, PRPF8, DDX49, NIFK, TRAPPC8, DCAF13, COPA, TSEN54, CHMP2A, NIPBL, RPL19,
PSMD8, PABPC1, ROMO1, TRMT5, COASY, CARS2, PSMC3, TOMM22, ZBTB17, NIP7, ALDOA, PCBP2, VCP, SOD2, AURKA, SKP1, PPAN, PAK1IP1, ARMC7, ATP5PB, TUBG1, WDR3, RBX1, NCAPG, TRAPPC1,
NFYC, FARSB, ARFRP1, POLR1F, ERCC3, AGAP6, OSGEP, NVL, IPO13, WDR70, RARS2, RAD21, ECT2, DIS3, EIF2S1, SRSF2, RRP9, CDC20, TAF8, TUBGCP4, SNAPC2, TP53RK, DHX9, TOP2A, KIF23,
NMD3, TINF2, AASDHPPT, HNRNPK, KNL1, UFD1, RIOK1, POLR1C, PDRG1, AGAP5, CENPM, RBM14, DHX8, LETM1, ATP2A2, PSTK, PDCD2, DONSON, PSMB1, WDR59, MTOR, RFC3, GRWD1, TBL3, GTPBP4,
INTS8, EXOSC5, GAR1, MRPS24, COPB2, SPC25, RPS10, NOP2, ACTR6, RPS18, MZT1, EIF1, BORA, POLR2L, EIF3B, HUS1, USP7, PPIL1, ERH, RANGAP1, NPLOC4, MIOS, ST20-MTHFS, U2AF1, SRP9,
RPL4, TMA16, PCBP1, POLR3K, ENO1, GPN3, RPS3, TSR1, SMARCA5, GFER, RPL13, CENPW, SMC2, DROSHA, PSMC4, EBNA1BP2, SUPV3L1, POLD3, CDIN1, GRPEL1, RSL24D1, RCC1, CHMP6, PRIM1, KIF11,
RFC4, HYOU1, HAUS4, IARS2, CDC27, RPL7, POLR2I, BRAT1, PPP2CA, CUL2, POLR2K, SEC61A1, RPS23, CENATAC, ORC6, SSU72, RPL26, EXOC7, NOB1, MRPL39, URB1, PNKP, RPS16, RBBP6, RTCB,
RNMT, NOM1, RIF1, RPL7A, MCM3AP, RPP38, VMA12, EFL1, RPL36, PTPN23, TUBGCP3, GLE1, NSMCE1, E4F1, POLR1B, BCAS2, CAD, PHF12, WDR55, NUP85, NOL6, POLR3E, NAA20, CWC22, KANSL2,
INCENP, CEP85, CSTF1, ATP6V0D1, UBE2M, GTF3C1, NOL8, TUBB, ALG2, H4C15, ARIH1, RPL31, RUVBL2, CENPL, METTL1, POLR3B, NSMCE3, SRSF1, EXOSC2, HSCB, NAA30, RPL35, RAD51, TUT1, MCM6,
IMP3, MED21, NAE1, LIG4, PPP1CB, USPL1, ANAPC5, RRP15, CEBPZ, SLC7A6OS, TEDC1, HYPK, SPOUT1, ELP6, RBM25, ZNF574, MSTO1, PPP1R15B, VMA22, PSMG4, GINS3, DAD1, RPS21, IPO9, RBBP4,
RNGTT, XRCC6, YKT6, TONSL, WDHD1, PRPF6, TRIR, DNLZ, SUPT6H, RAB10, RPA3, SEH1L, PFDN2, ATP5MF-PTCD1, GUK1, GTF2A2, RRP36, DDX27, ATP5F1A, FARSA, PFN1, PPP1R10, RABGGTB, SLC39A10, EIF3A,
EXOC8, PPM1G, GFM1, MRPL47, NPAT, TEDC2, TRAIP, UQCRC1, HOXB13, CLPB, MRPS16, PRELID3B, LSM8, DPAGT1, CDCA8, PRPF39, DIMT1, CMPK1, MAX, RRP1, PKMYT1, SUDS3, UTP4, UTP18, NCBP1,
CDT1, EIF3J, PCDHGA4, SRSF3, YARS2, CSNK1A1, RPL15, SLC25A26, VPS72, MRPL21, MTG1, HSPA5, SNUPN, RPA2, DDX56, NHLRC2, DHX33, YPEL5, TRIP13, MRPL34, RMP24, MRPL17, ATP5PO, THAP12, PGAM1,
NCAPG2, TIMM29, RPS8, EWSR1, COA7, RUVBL1, ARL2, PSMA3, INTS9, DNAJA3, SMG7, BANF1, DNM1L, HSPE1-MOB4, TUBE1, TBC1D3F, PRPF31, UBR4, SRRT, NOP10, HNRNPC, MIS12, ELOB, ATP5F1B, TPI1,
GINS4, DIDO1, DHX36, UTP20, PHAX, TEN1, DDX59, EXOSC8, SRP54, U2AF2, UROD, PCF11, SEM1, HECTD1, RPA1, MRPL38, PSMB2, GABPA, ZCCHC9, GTF3C3, LTV1, PFDN5, RPUSD4, ELOA3BP, CTU1,
SS18L2, PSMA7, EMC6, EXOSC6, POLR2B, TOMM20, XPO5, MRPL42, PPIL2, PPP1R12A, HSPA9, SNRNP40, SNRPG, NARS2, WDR75, NCAPH, SPDL1, HJURP, MRPS6, DMAP1, MAD2L2, PA2G4, CPSF4, MTIF2, DDX46,
NAA50, TFAM, GNL3, NUS1, SNU13, DDX10, FLCN, RPS25, ISCA2, LARS1, VHL, ACTL6A, SLC16A10, ZNF217, RPP14, CDIPT, MFAP1, GPS1, ORC1, AAMP, GNL2, PWP2, DDOST, RPLP2, CCND1,
LRPPRC, EED, COPS4, VRK1, CHAF1B, HMGCS1, PSMC5, CDC7, POP5, TMED2, PIGW, SCD, GINS1, TBP, NUDT21, CENPE, NOC4L, MDN1, NAPA, EIF5, EIF2B3, SRSF11, VPS4A, COPE, DCPS,
EIF4E, UTP3, SHQ1, GPN2, WASF2, RBM17, RPP21, PFDN6, UBA52, IL1B, UBE2N, UQCRQ, DCTN5, VPS13D, UBA2, SMC5, GINS2, GEMIN6, PPM1D, POLR2A, ZFR, TRIM28, ELP5, DDB1, MRPS30,
TRIAP1, PDCD11, SKA1, EIF2B1, CMTR2, MTG2, MRPS31, KANSL1, TPRKB, COX15, PAPOLA, MRPL12, EIF5B, KAT8, METTL14, TUBA1B, BRD4, FXN, FDX2, PRPF4, PUF60, ATP1A1, RBBP5, RMI1, POP7,
TXNL4A, RPL27, DOLK, PSMD4, PPWD1, ACTR2, TTF1, H3-3B, PPP4R2, NUP35, NCAPD3, COPS3, DHX38, GPATCH4, NELFCD, CHORDC1, CDK2, GTF2H3, GARS1, BRI3, KAT7, AIRIM, HAUS8, CCDC59, HEATR3,
PRMT1, CTNNBL1, PSMD2, MRPL36, MRPS23, TIMM23, SMC3, DHPS, RTF1, RPS27, VPS33A, PRPF38A, RPL35A, MED4, RTEL1, ARPC4, TNPO3, FTSJ3, TPT1, FOXA1, POTEG, MRPL10, RPS29, DDX39B, MED17,
WARS2, XRN1, KTI12, PSMC2, VMP1, MAK16, DDX42, URB2, SOD1, REV3L, VARS2, SYS1, PEDS1, SNRNP35, RPS14, DDX55, NUDT16L1, LRR1, CDK4, POLD2, INTS13, KATNB1, HMGA1, ICE1, EEF1B2,
SF3B6, SNRPA, TMX2, TOP1MT, MRPL23, PNO1, WDR18, SETD1A, GTF3C5, MRGBP, SNRNP200, COPS8, NSMCE2, SDAD1, DBF4, AHCY, USP39, RPS7, TWNK, TSG101, XRCC5, POLRMT, COPS6, PTPA, CDK9,
SNIP1, COG1, BTAF1, MRPS12, FEN1, YBX1, SRRM2, MCM7, CFAP20, MED11, YWHAE, MTRNR2L1, EP400, NUP153, DNAAF10, SLC25A3, MED9, BUB3, MFN2, RPAP2, CTCF, SDHC, SUMO2, NMT1, HDAC3,
ELOF1, SSRP1, KARS1, CNOT2, TEFM, NUP160, RPS26, MCM5, RPL18A, NUTM2A, NEDD8, SCAP, THOC3, DENR, INTS2, RPL27A, ZNF830, NSUN4, TUBB4B, PPP6C, TSEN34, TSEN2, MRPS18A, ATXN7L3, RPL29,
BCLAF1, CDK12, CIAO3, SPCS3, RPS12, SON, TAMM41, NUP54, POLE, SACM1L, VARS1, SOHLH2, SDHD, TRNT1, CCT5, SARS2, STRAP, ESPL1, CDK11A, ELP1, EXOSC4, STX18, STIP1, USP5, TFAP2C,
RPL23A, MRPL13, H2AZ1, SMNDC1, NOP14, ELL, CKAP5, ARCN1, MCM4, MRPS2, MRPS28, PHIP, H2AC13, MASTL, EXOSC1, ANAPC10, PGS1, EIF3H, DYNC1H1, COG4, TUBGCP6, NUP155, PRPF3, AURKB, DARS2,
MED19, H2AC12, MAT2A, RFK, MRPL9, NDC80, POLD1, NGDN, PYROXD1, RRAGA, MED20, SASS6, DDI2, LTO1, DAP3, LSM4, CENPC, UBA5, CFAP298, GTF2B, SIN3A, EEF2, QARS1, WDR73, EEFSEC,
MMS22L, THAP1, MRPS11, TMA7, UBA3, UBB, MRPL19, PPIH, FKBPL, ARSA, MRPL44, WDR46, PRPF40A, SLC43A1, EMC1, ZNF84, PSMA4, SNRPD2, MRPS25, GET3, CERS1, YBEY, OR4F16, RBM14-RBM4, METTL17,
MLX, ELP2, WDR24, HID1, STN1, CDC123, RPF1, RPLP1, SAP30BP, SRCAP, AKIRIN2, TADA3, GTF2H2C, NDUFB10, PSMC6, POLE4, NDUFA13, MRTO4, DAZAP1, SEC61G, RPS15, RRS1, ATP6V1H, OAZ1, CARS1,
CWC25, SF3A3, SMAD4, MRPS10, GGPS1, HEMK2, MZF1, SUPT16H, SAE1, ZNG1E, CCNH, H3C13, CNOT3, SNRPD3, TFRC, MTRNR2L3, BSG, COG3, COX6C, AKT1, TAF5L, RPL7L1, KCTD10, TIMM17A, SLC7A1,
MED6, UTP25, RPAIN, POLR2H, NDUFAF3, ALG11, KIF2C, SRP72, MRPL4, KDM8, RNASEK, DNAJB6, EXOSC7, TEX10, TIMM10, MED31, CBX4, NDUFS5, MED26, NAA38, KAT5, TRAPPC3, TMEM258, NXF1, SUPT4H1,
ELP3, GEMIN4, SRPRA, NPIPA5, EIF3G, CENPN, INTS15, TRNAU1AP, ATG9A, TTI2, CHMP7, CSNK2B, ZSWIM8, PREB, SCO2, CDAN1, TBCC, COPB1, POLE3, MED7, TAF3, TAF5, AP2M1, RPS27A, SMARCD1,
UBE2Q1, RRM1, CTU2, BMS1, CUL1, CEP97, NUP133, ACO2, UQCRFS1, MRPL54, TAF12, THAP11, TOMM70, DDX6, NEDD1, MRPL40, VPS51, MRPS34, DDX18, FDXR, EIF3K, VPS29, NSF, BCS1L, TAF13,
INTS6, DDX52, ZNF665, H3C14, DR1, PSMA1, RREB1, WDR77, RPL14, TARS2, HAPSTR1, MED10, FARS2, XRCC2, USP17L5, CSTF3, POLR2J, STX4, EIF5A, HSPA14, ARGLU1, THOC5, EIF3L, RNASEH2B, NELFA,
PLA2G1B, ZMAT5, SDHAF2, ARID5B, CEP192, SRP19, MEPCE, RPE, PAM16, COX4I1, H2AC20, GPR61, PRAMEF14, DPH3, CMTR1, MDC1, TRAPPC4, SNRPB, CHCHD1, ERCC2, ARPC3, PCGF1, TKT, FNBP4, RPL17,
YEATS4, SRSF6, PSMG3, MCM2, KRTAP9-2, FASTKD5, ANAPC15, LINC03124, LAMTOR3, SEMA6B, THG1L, SENP6, SART1, PKM, PITRM1, NARS1, LIPT1, MRPL3, MIS18A, MRPL41, TSR3, NFYB, NUF2, ETF1, OGA,
NOL12, NUP62, MRPS18C, KDSR, PDCL3, PMPCB, PSMD6, LCE1A, NRBP1, EIF4A3, NUBP1, POTEF, GADD45GIP1, ANKRD52, WASHC2C, COMMD3, SAP130, CABIN1, MED15, BUB1B, SKIC3, XPO1, FANCL, REX1BD, UNC119,
MRPS7, DDX24, METTL16, ABCE1, KMT2D, COG2, SMARCB1, LCE3D, GCN1, EIF4A1, IST1, ACACA, WAPL, FAM124B, NOP9, PSMA2, PCDHA1, RBM8A, TICAM2, PTTG1, PGD, TAF2, TRMT6, ATP6V0B, TARDBP,
RTF2, NOL10, ALG1, MDM4, COA5, TELO2, HSD17B12, MRPL33, RPL5, HNRNPM, LAMTOR2, KIRREL2, PSMD3, ATL2, KANSL3, TAF1C, UBE2H, CHD8, COX5A, TRMT10C, HSP90AB1, GRAP, ANAPC11, TMEM53, ZNF839,
TCOF1, FOXD4L4, ABCF1, SAP18, NAA15, NPM1, UBE3D, SARS1, LENG1, CDK1, CCT3, CDC5L, KRTAP10-6, ATP5PD, SNAPC4, TMEM79, SLC2A4RG, TTC27, ADAMTSL4, SRRM1, HNRNPF, SEC61B, MRPL28, YTHDF2, STXBP3,
TANGO6, TBCA, COQ2, MTFMT, PIGS, DHFR, PTCD3, ATF4, OGDH, NUFIP1, RNF144B, GTF3C6, CCSER1, IDI1, MED29, KEAP1, ACTG1, SLC16A1, ADPRS, CINP, DYNLRB1, DUSP12, MTERF4, CENPH, ZGPAT,
GOSR2, FIP1L1, RPS3A, GSPT1, MBTD1, ARID1A, COPG1, INTS3, METTL5, OIP5, PLEKHJ1, EPHX1, FKBP4, EIF3F, MGAT2, PSMG1, UBE2D3, UAP1, HNRNPH1, NDUFAB1, PTPRM, BDP1, WRAP53, JMJD6, EXOSC9,
EPRS1, EIF3M, TLCD1, GNA14, RPN2, RPL28, DDX5, PAXIP1, STPG3, NOL9, COPS2, TTI1, CA5A, MARS1, TRAPPC11, FAM86B2, SFSWAP, CLP1, EEF1A2, NUDT4, NOP53, DLD, ACSL3, MYBBP1A, RTKN2,
EPS8L2, CDC37, PPP1R8, LAMTOR5, CPSF6, MATCAP1, CALM3, COQ4, PLEKHG2, NDUFS2, TMEM242, CHMP4B, VDAC2, DCTN3, GATA2, SNRNP48, NDC1, NOLC1, UQCR10, TRIM6-TRIM34, PPP2R1A, TSFM, DHX35, APRT, REXO2,
RUMY1, METTL2B, QRSL1, NAPG, PIK3R2, SEC13, PEX10, RTTN, TACC3, GET4, POLR2F, YEATS2, KRR1, SF3B2, UPK1A, H4C11, RPTOR, MED27, PPP1R2, AGO1, NUP43, FCF1, TOMM40, ATP6V1G1, RBM42,
PMM2, NPC1, NRDE2, GAK, DHX16, TFPT, RPL10A, NUMA1, PNPT1, MYBL2, ADAT3, P2RX7, WDR26, ASF1B, GTPBP3, POLR2J3, GTPBP8, GPHRA, PCYT1A, SP2, PHF13, PSMB6, TDP2, DNAJB12, SCFD1,
TMOD4, SP3, AFG3L2, BRF2, STIL, NDUFS8, RBM27, TCFL5, TOE1, PDE4DIP, MRPL30, C1D, ATR, PWP1, MTREX, LRP5, USP17L17, PPP1R35, EPM2AIP1, SGF29, DRAP1, MRPL27, MRPS14, SF3A2, CFL1,
CLUH, SOX4, DDX19A, CCNC, RAB1B, EMSY, CEP57, TXN, TBCD, EXOSC3, SMG6, PROCA1, ATP13A1, DCTN2, UTP15, LGALS9B, AGPAT2, HOXA11, DTL, ORC5, TRMT61A, CNIH2, TMEM106A, LCN12, AMIGO1,
SCNM1, COX10, POT1, FPGS, LSM10, NR2C2AP, ING3, ARPC2, ATPAF2, IDH3A, CAPN2, REXO1, EAPP, CXXC1, RAB43, LIN52, MCM3, CHTF8, TRIM74, HAUS5, MNAT1, CRBN, TIMM44, CRNKL1, EPX,
POLR3C, PPDPF, TRUB2, E2F3, HSF1, GEMIN7, IMMT, GLMP, NSA2, CENPK, SNAPC5, PRELID1, TIMM13, CHERP, FOXD4L6, CUL3, RRP7A, LPO, KIN, YME1L1, ELOC, YJU2B, PARS2, WEE1, THBS3,
PPIL4, CSE1L, ABR, SMARCD2, PUSL1, ACTL10, ARHGAP11A, SUGP1, RPAP3, OR8I2, PRC1, ATP5PF, POLQ, MRPL22, VPS54, RPS9, SPRTN, CLCNKA, DNTTIP2, ISCU, EEF1G, KATNA1, ZNF628, PDCD6, GTF2E2,
NPY4R, CLDN9, ERAL1, ASNS, GGT1, GEMIN2, LDLR, USP22, ANKRD20A1, ELP4, CYP4B1, NETO2, SRFBP1, ARHGAP42, EIF4G2, EIF3E, MED28, NBAS, CCDC12, GOLGA2, DIRAS3, PPP2R3C, RNF4, NASP, SMPD3,
ADO, UBTF, AFG2B, IPO11, CCDC47, ENDOG, KCTD5, RFX5, GTPBP2, RBM18, N4BP2, OLA1, UBE2S, DHODH, CYCS, NDUFB4, INKA2, FDPS, MIB2, POLR2G, WDR25, STOML2, DYNC1I2, MALSU1, WDR4,
CEP350, SNF8, NCBP2, XPNPEP3, SPG21, USP10, RTRAF, TIPE2, SYTL1, EIF4G1, MRPL48, ANKLE2, RILP, SLC39A7, ZBTB35, FAF1, RABGGTA, SMIM5, KDM2A, ZBTB10, TUFM, ATP5MGL, GATAD2A, FMC1-LUC7L2, HSD11B1L,
BRCA1, PEX12, RER1, ZNHIT2, TCEA2, POLR1D, SDE2, TTF2, PMF1, GTF3A, INO80E, NUDT17, SAMD4B, PSMC1, HMGCR, CENPA, FHL3, ZNF503, RBFA, FAU, PGP, AP3B1, C17orf58, MRPL45, UNC50,
ALG14, NUP88, ZBED6, UBE2V1, PDS5A, RAB6C, MRPS18B, UBE2K, OXCT2, KRTAP10-11, BMI1, TTC9C, ERBB4, CCRL2, KDELR2, BET1, MYO1E, FDX1, CIBAR2, ZNF705G, CUEDC1, ZPR1, MED1, DPY30, AK4,
WDR62, SH2B1, U2SURP, STX5, TSTD1, INTS4, XRCC3, DNAJC8, ATP5F1D, EXOC4, ZNF721, POMP, WDR83, NOCT, KAAG1, NHP2, TRMU, PCDHA8, USP48, ARL10, SRBD1, MIPEP, KMT2A, UBE2C, GMPS,
NDUFAF5, CLK2, SLC25A19, RCC1L, YJU2, BLM, GJB2, DDX47, MARCHF3, BANP, ANKRD42, BLTP2, C11orf58, ANKHD1-EIF4EBP3, MOCS3, DOT1L, EFNA3, MAP3K11, SET, BACC1, CALHM2, USP37, BRAP, ARL8A, CKAP2L,
ESS2, RND2, PLGLB1, KRTAP5-11, KRTAP9-6, NDUFV1, NOTCH2NLA, RPL36AL, TEKT2, MESD, ATP2B1, HMGB1, MRPL20, OGFR, DNAJC11, TPR, MAU2, LRRC2, MRPL43, HECTD3, CLPSL2, ZNF143, PRRC2A, DDX51, MPV17L2,
KDM4B, FBXL18, UFM1, SBDS, SMN2, PRDX2, TLE2, RBM22, CCNK, ZW10, DDX28, CCT6A, AHCTF1, PISD, CAND1, NRG2, USB1, FAM229A, RPS19BP1, FH, CDC73, ZZZ3, RAD51B, H2AX, CCNL2,
GTF3C2, IBA57, HSPE1, NSUN5, GTF2H4, NDUFAF7, DPM3, TSLIG2, PDCD2L, TCERG1, CEP43, ENTR1, FGFR1OP2, AP1S1, ATAD3A, VEZT, PSMD11, ACTR10, INTS1, SDCBP2, AARS1, CLASRP, MTO1, PEX13, SIN3B,
ANKRD39, TUBG2, NEMF, KCNJ9, NOC3L, VSTM2L, PTRH2, FUS, COA3, CHMP1A, RFC2, BOLA2B, DYRK1A, EXOC3, TUBGCP5, KDF1, ABHD14B, MINDY1, RIOK3, TOR2A, ACTRT3, NAT10, MAP2K3, ZNF778, CPAP,
TFAP2E, NRDC, MRPL16, INO80B, RHPN1, NR2C2, SMARCE1, PRUNE1, CCAR2, AKAP8L, CNPY2, MRPS22, MRM2, POLD4, BOP1, PRKAB1, HACD2, MRPL50, POLG, AARS2, ELAVL1, HMGN2, PLK4, MRE11, SIRT4,
ALG10B, ERGIC3, USH1G, NAF1, METAP2, HAPLN2, EDF1, LIG1, WDR90, GLRX3, ZNF335, TIPIN, HDGF, SMIM29, KCNA10, BCAS3, SYNPO2L, RAB7A, RNF31, ATP5MF, SUCLG1, CAP1, PLD5, MTRR, ADM2,
COL6A1, PARD6G, METTL3, OR11H4, SACK1H, TAF11, TECR, RBM5, KCNJ12, PRP4K, SF3B3, UBFD1, XRCC4, LRRC59, ZRANB1, NUDCD2, ZNF784, INTS10, BYSL, LSM3, GPSM1, PARK7, DLX3, BAP1, CHRNG,
TLCD3B, SPRR2B, AHSA1, USP17L13, POLR2M, PLPP2, VPS18, DDX17, GRAMD2B, FBXL17, TMEM52, CRLS1, USP14, DCTN6, SKA3, KDM1A, CDC25A, PTP4A1, DRC8, FBXL12, SYVN1, NUBPL, KLF17, OSBP, TRAPPC10,
PDLIM7, BPNT1, IK, SCYL1, RAD18, DNAJC17, TRAPPC12, MFSD8, GTF2F2, SEPHS2, NOL11

Cells: LNCaP (Prostate Cancer Cell Line)
Setup: Timecourse, 21 Days
Phenotype: cell proliferation
